Perturbed factor: Tbx1 (DataSet_11_155)
Species: Mus musculus
Database: KnockTF
Method: differential expression after knockdown or knockout of a transcription factor or cofactor; direction is not given

Most changed genes, in the source's order (200):
Vmn2r84 AI506816 4930503E14Rik Gm6225 Skor1 Vmn1r43 Ly6i Uncx Aldoart1 A330033J07Rik Magea6 4933438K21Rik Gpr25 Glipr1l1 4933411G06Rik Fam47e Hoxd10 Tmprss11a Khdc1a 4933407I05Rik 4930440C22Rik Slc15a5 Slc30a8 Ins1 Ubqlnl
Gsx2 Hoxc8 Klhl33 Chrna2 Or5d47 Ptf1a Ccl28 Speer8-ps1 Kcnh5 Fshr Ifng Rfpl4 Sprr2i Or10d5j Hoxb1 8430437L04Rik Zfp616 Nlrp6 Fezf2 4933427I22Rik Gzma 9330111N05Rik Slco1a6 Msx3 Mcpt2
Meiob Taar1 Cdh20 Dio1 Izumo2 5730412P04Rik Gpr165 Tmem225 Gcg Cylc1 Glra1 Tfap2e Tspy-ps Hmgb4 4930555B11Rik 2810049E08Rik AI606473 Vax2 Zfp92 Krtap13-20 4930433N12Rik 2310005A03Rik Mug1 Lrit1 Slco6d1
Mrgprb1 Npc1l1 5033404E19Rik Dmbt1 Cimip6 Il3 Krtap31-1 Sectm1a Neurl3 Cyp2c65 Tmprss11d Svs4 Tmem151a Vmn2r26 Spata4 Hrnr Vmn1r47 A630023A22Rik 1700019M22Rik Mmp12 Krtap6-5 Trpc7 Cacna1f 4930528D03Rik Lamp5
Cldn15 4931430N09Rik Ccl4 Lrrc52 1110028F11Rik Spmip3 1810018F18Rik A930001A20Rik Myh2 Glb1l3 Degs1l 3200001D21Rik Adam34 Klra5 Ifna4 Pbsn 4930509J09Rik Vmn1r172 Sult3a1 Dlgap2 Lhx9 Robo3 Blk Prss21 Cd200r4
4921511I17Rik Cyp4a12a Adam25 4933406G16Rik Gm5142 Lbx1 Galntl5 Klrc3 Klra21 Defb8 A1cf Sox1 Vmn1r58 Il24 Tmprss11f Magix Npas1 Cngb3 Tmem72 Smcp Rgr Kcnk12 Rcvrn Nlrp9a Icam5
Snx20 Hand2 Klk1b3 Gbx1 1700110I01Rik 4933430H16Rik H2-Ob Neurog2 Nos2 Klra15 Tekt5 Tuba3b Tmem59 Krtap19-5 Csn1s1 A4gnt Slc13a2 Plg Tgm6 Gm3336 Rfx4 Asb11 Gm10857 Klk1b16 Rex2
Krt25 Mag Sele Nxph2 4921531P14Rik 4933436I01Rik Prss27 Tspan10 Cmtm2b Vmn1r14 4930509K18Rik Klra19 Gad2 Ccr1l1 Kif2b Ngp Nphs1 Csl Crygd Krt6b Hoxc10 AU022793 Grm5 Gm20754 Cnn1
